CPC004 HA1E 24H-amiodarone hydrochloride-10.0
Homo sapiens, Enrichr library LINCS L1000 Chem Pert

Set type: genes differentially expressed after treatment with a drug or compound
Resource: https://clue.io/

Up-regulated or higher (86):
- ZXDC (ZXD family zinc finger C)
- H3C8 (H3 clustered histone 8)
- KCNJ12 (potassium inwardly rectifying channel subfamily J member 12)
- PTK2B (protein tyrosine kinase 2 beta)
- EP400 (E1A binding protein p400)
- FOXM1 (forkhead box M1)
- DDX3X (DEAD-box helicase 3 X-linked)
- ZNF79 (zinc finger protein 79)
- CASP6 (caspase 6)
- CDH3 (cadherin 3)
- ARHGAP35 (Rho GTPase activating protein 35)
- OSBPL7 (oxysterol binding protein like 7)
- CRK (CRK proto-oncogene, adaptor protein)
- ZWILCH (zwilch kinetochore protein)
- ADO (2-aminoethanethiol dioxygenase)
- ERG28 (ergosterol biosynthesis 28 homolog)
- CDK2 (cyclin dependent kinase 2)
- ZNF287 (zinc finger protein 287)
- ACKR5 (atypical chemokine receptor 5)
- HFE (homeostatic iron regulator)
- CFAP45 (cilia and flagella associated protein 45)
- PLS1 (plastin 1)
- BCL2L10 (BCL2 like 10)
- CBFA2T2 (CBFA2/RUNX1 partner transcriptional co-repressor 2)
- CACYBP (calcyclin binding protein)
- MAPRE3 (microtubule associated protein RP/EB family member 3)
- ZWINT (ZW10 interacting kinetochore protein)
- IREB2 (iron responsive element binding protein 2)
- EN1 (engrailed homeobox 1)
- NPRL2 (NPR2 like, GATOR1 complex subunit)
- TBC1D1 (TBC1 domain family member 1)
- DLGAP4 (DLG associated protein 4)
- CCDC144A (coiled-coil domain containing 144A)
- ACTL7A (actin like 7A)
- SMC1A (structural maintenance of chromosomes 1A)
- CRISP3 (cysteine rich secretory protein 3)
- DTL (denticleless E3 ubiquitin protein ligase adapter)
- TANC2 (tetratricopeptide repeat, ankyrin repeat and coiled-coil containing 2)
- EXT1 (exostosin glycosyltransferase 1)
- OAT (ornithine aminotransferase)
- ADAM28 (ADAM metallopeptidase domain 28)
- ABL1 (ABL proto-oncogene 1, non-receptor tyrosine kinase)
- EFNA3 (ephrin A3)
- ZNF783 (zinc finger protein 783)
- KLHL9 (kelch like family member 9)
- PMAIP1 (phorbol-12-myristate-13-acetate-induced protein 1)
- CA4 (carbonic anhydrase 4)
- DSG2 (desmoglein 2)
- CLPX (caseinolytic mitochondrial matrix peptidase chaperone subunit X)
- DNAJC9 (DnaJ heat shock protein family (Hsp40) member C9)
- HUS1 (HUS1 checkpoint clamp component)
- ATP6V0E1 (ATPase H+ transporting V0 subunit e1)
- IGF1R (insulin like growth factor 1 receptor)
- ALDH1A3 (aldehyde dehydrogenase 1 family member A3)
- RPL39L (ribosomal protein L39 like)
- ADAM11 (ADAM metallopeptidase domain 11)
- IRF1 (interferon regulatory factor 1)
- MSH6 (mutS homolog 6)
- INO80B (INO80 complex subunit B)
- TALDO1 (transaldolase 1)
- APOE (apolipoprotein E)
- ARPC2 (actin related protein 2/3 complex subunit 2)
- CYP39A1 (cytochrome P450 family 39 subfamily A member 1)
- ZXDB (zinc finger X-linked duplicated B)
- PSG3 (pregnancy specific beta-1-glycoprotein 3)
- GMNN (geminin DNA replication inhibitor)
- FERMT2 (FERM domain containing kindlin 2)
- CLCN7 (Cl-/H+ antiporter 7)
- PRP4K (pre-mRNA processing factor kinase PRP4K)
- KAZALD1 (Kazal type serine peptidase inhibitor domain 1)
- NR4A1 (nuclear receptor subfamily 4 group A member 1)
- JPT2 (Jupiter microtubule associated homolog 2)
- CA12 (carbonic anhydrase 12)
- NR2F6 (nuclear receptor subfamily 2 group F member 6)
- CDS2 (CDP-diacylglycerol synthase 2)
- NOTCH1 (notch receptor 1)
- ZNHIT3 (zinc finger HIT-type containing 3)
- MACF1 (microtubule actin crosslinking factor 1)
- NPDC1 (neural proliferation, differentiation and control 1)
- ZNF787 (zinc finger protein 787)
- FCGR2A (Fc gamma receptor IIa)
- CDK4 (cyclin dependent kinase 4)
- NAXD (NAD(P)HX dehydratase)
- ARHGAP28 (Rho GTPase activating protein 28)
- AHCYL2 (adenosylhomocysteinase like 2)
- BATF (basic leucine zipper ATF-like transcription factor)

Down-regulated or lower (47):
- ABCG1 (ATP binding cassette subfamily G member 1)
- BLZF1 (basic leucine zipper nuclear factor 1)
- NRG1 (neuregulin 1)
- HEY1 (hes related family bHLH transcription factor with YRPW motif 1)
- RGS2 (regulator of G protein signaling 2)
- CHD7 (chromodomain helicase DNA binding protein 7)
- ICAM1 (intercellular adhesion molecule 1)
- SHTN1 (shootin 1)
- XBP1 (X-box binding protein 1)
- CDH6 (cadherin 6)
- RAB11B (RAB11B, member RAS oncogene family)
- MARS1 (methionyl-tRNA synthetase 1)
- ATOSB (atos homolog B)
- AKT1 (AKT serine/threonine kinase 1)
- APOOL (apolipoprotein O like)
- NPRL3 (NPR3 like, GATOR1 complex subunit)
- CORIN (corin, serine peptidase)
- BMP2K (BMP2 inducible kinase)
- SLC5A6 (solute carrier family 5 member 6)
- CXCR5 (C-X-C motif chemokine receptor 5)
- ACADL (acyl-CoA dehydrogenase long chain)
- ADSS2 (adenylosuccinate synthase 2)
- STAMBP (STAM binding protein)
- ADCY2 (adenylate cyclase 2)
- ELOC (elongin C)
- GADD45B (growth arrest and DNA damage inducible beta)
- PSMC4 (proteasome 26S subunit, ATPase 4)
- REX1BD (required for excision 1-B domain containing)
- KCTD5 (potassium channel tetramerization domain containing 5)
- LSM14A (LSM14A mRNA processing body assembly factor)
- EIF2S2 (eukaryotic translation initiation factor 2 subunit beta)
- TMEM109 (transmembrane protein 109)
- ARID5B (AT-rich interaction domain 5B)
- EIF3M (eukaryotic translation initiation factor 3 subunit M)
- CDC42EP1 (CDC42 effector protein 1)
- HMOX1 (heme oxygenase 1)
- TSKU (tsukushi, small leucine rich proteoglycan)
- CELA2B (chymotrypsin like elastase 2B)
- RETREG2 (reticulophagy regulator family member 2)
- BRD4 (bromodomain containing 4)
- GORASP2 (golgi reassembly stacking protein 2)
- ARHGAP35 (Rho GTPase activating protein 35)
- CCDC30 (coiled-coil domain containing 30)
- AP3D1 (adaptor related protein complex 3 subunit delta 1)
- CDKN2D (cyclin dependent kinase inhibitor 2D)
- LAMC3 (laminin subunit gamma 3)
- BCR (BCR activator of RhoGEF and GTPase)
